Abiraterone acetate_Hs 766T
Homo sapiens, Harmonizome dataset Tahoe Therapeutics Tahoe 100M Perturbation Atlas

Abiraterone acetate perturbation in Hs 766T cell line (Tahoe Therapeutics)

Set type: drug perturbation
Association: gene-drug perturbation associations by differential expression of gene following drug perturbation
Measurement: gene expression by RNA-seq

Increased expression (100):
TIMP3, CD55, FLNB, PLEC, LOC112694756, TRIO, SLC35F3, PODXL, KCNMA1, TMSB10, PDLIM5, KRT6A, HSPG2, FTH1, HERC4, FLNA, LMO7, PALM2AKAP2, ADAMTS16, PSD3, ANXA2, PHLDB2, SLC6A6, ANO1, LAMA5,
HSPA5, NAV2, MTSS1, NDRG1, LAMC2, RASAL2, ZMIZ1, RPL35A, GRB10, MEGF6, ABI3BP, F3, IGF2, ADAMTS6, NCOR2, MPRIP, MBOAT2, AHNAK, PRSS23, SRRM2, ST3GAL6, HLA-C, ALCAM, HDLBP, HLA-E,
ANKRD11, CAVIN1, GNPDA1, CALR, IGFBP6, MUC5AC, RPL34, ITPR3, RACK1, FUT8, SQSTM1, ITGB4, EFHD2, RPLP1, KRT17, CALB1, ATP2B4, THBD, PLS3, AKAP13, RPS3, GUK1, LDHA, RPS19, EIF4H,
AHNAK2, GPRC5B, SULF1, PPDPF, FOSL1, HMGA2, ASAP2, ACTG1, ERGIC1, KIAA1671, RPL37, HIVEP3, TNS3, LGALS1, PPP1R15A, EEF2, EIF2S2, S100A6, CD9, RABGEF1, LMNA, PALLD, HM13, PTPRJ, RCOR1

Decreased expression (100):
GAPDH, CLU, NAMPT, ASPH, MBNL1, ITGA2, KMT2E, FOXP1, KIAA1217, CTNND1, CUL4B, RPS2, RBM39, MSN, MYOF, RIN2, GPRC5A, NUCKS1, DHRS3, FNDC3B, NFAT5, ANLN, APLP2, OSMR, PLAT,
TXNIP, ZNF292, EIF4G2, ANO6, NPM1, DDX60L, STAU1, PCCA, TGM2, SMAD3, FOXO1, TPX2, PRELID2, IFIT2, HSD17B2, PDLIM1, ARHGAP29, DSTN, TOP1, ARL6IP1, TNFRSF10D, VMP1, BCL2L1, SLC5A3, YBX3,
KTN1, BZW2, YAP1, TOP2A, ANKRD12, IFIT3, ERC2, PTPN13, RICTOR, CEMIP, PLEKHA1, NCOA3, METTL15, XPO1, NAB1, CDC42BPA, ADAR, STAT1, ETS2, SMG1, KDM6A, AP3B1, PTK2, CANX, COG5,
CALM2, LIFR, RB1CC1, CKAP5, CTNNB1, TBL1XR1, JMJD1C, DOK5, IL6ST, GOLGA4, TAF1D, NKTR, MDM2, CENPF, VPS13B, UACA, ELF2, NEK7, LDLR, NDE1, UGCG, WNK1, NR3C1, ANKRD33B, HIF1A
